Gene list: Anethole trithione_SK-MEL-2
Species: Homo sapiens
Database: Harmonizome dataset Tahoe Therapeutics Tahoe 100M Perturbation Atlas
Description: Anethole trithione perturbation in SK-MEL-2 cell line (Tahoe Therapeutics)
Set type: drug perturbation
Association: gene-drug perturbation associations by differential expression of gene following drug perturbation
Measurement: gene expression by RNA-seq

Increased expression (100):
FMN1, DST, SIPA1L1, SEPTIN9, ASPH, AGAP1, MYH9, GBE1, HDAC4, HNRNPA2B1, ATXN1, ANGPTL4, PLEC, FLNA, ABTB2, SFTPA2, ZMIZ1, PFKFB4, RUNX1, RASAL2, SMG1, SP100, KDM4C, PDE4D, GALNT2,
TRIO, HDAC9, LRMDA, IFI44L, MDGA2, MELTF, IFI6, SLC39A11, MACF1, ACTN4, ARID1B, FLNB, AKAP13, MSN, ABL2, LINGO2, CDH13, RPL3, CTTN, TMTC2, ANKRD11, PITPNC1, NAV1, PARP14, COMMD10,
SRRM2, ACTN1, SMAD3, DDX5, DNAJB6, TAS2R14, ASAP1, NLGN1, FUS, HIVEP2, MAGI3, STK10, CUX1, NAV2, KLC1, HMG20B, CTBP2, EFCAB13, PTPRG, EXOC4, SON, PRELID2, SLC25A26, PTPRM, CFAP20DC,
DOCK5, CYTH3, LMNA, MAD1L1, LINC02798, NAALADL2, PLAT, HNRNPH1, TBC1D22A, IGF1R, CLIC4, MAML3, MCL1, GPHN, PTK2, NCOR2, SFPQ, DIP2C, RNF213, AHNAK, EHBP1, PMEPA1, AUTS2, ZFAND3, FOXP1

Decreased expression (100):
- FN1 (fibronectin 1)
- GAPDH (glyceraldehyde-3-phosphate dehydrogenase)
- VIM (vimentin)
- LSAMP (limbic system associated membrane protein)
- HSP90B1 (heat shock protein 90 beta family member 1)
- HSPA5 (heat shock protein family A (Hsp70) member 5)
- GOLGA4 (golgin A4)
- SERPINE2 (serpin family E member 2)
- VDAC1 (voltage dependent anion channel 1)
- FTL (ferritin light chain)
- PGK1 (phosphoglycerate kinase 1)
- ERO1A (endoplasmic reticulum oxidoreductase 1 alpha)
- EIF1 (eukaryotic translation initiation factor 1)
- IMMP2L (inner mitochondrial membrane peptidase subunit 2)
- SREBF2 (sterol regulatory element binding transcription factor 2)
- CANX (calnexin)
- MT2A (metallothionein 2A)
- CXCL8 (C-X-C motif chemokine ligand 8)
- WSB1 (WD repeat and SOCS box containing 1)
- SEPTIN7 (septin 7)
- WDR45B (WD repeat domain 45B)
- PDIA3 (protein disulfide isomerase family A member 3)
- SPAG9 (sperm associated antigen 9)
- RBPJ (recombination signal binding protein for immunoglobulin kappa J region)
- RPL35A (ribosomal protein L35a)
- KMT2E (lysine methyltransferase 2E (inactive))
- ENO1 (enolase 1)
- LDHA (lactate dehydrogenase A)
- IL1RAP (interleukin 1 receptor accessory protein)
- NAMPT (nicotinamide phosphoribosyltransferase)
- EYA1 (EYA transcriptional coactivator and phosphatase 1)
- MAP1LC3B (microtubule associated protein 1 light chain 3 beta)
- SLC25A36 (solute carrier family 25 member 36)
- KHDRBS1 (KH RNA binding domain containing, signal transduction associated 1)
- AKAP10 (A-kinase anchoring protein 10)
- POTEF (POTE ankyrin domain family member F)
- TAX1BP1 (Tax1 binding protein 1)
- SPARC (secreted protein acidic and cysteine rich)
- ADAM17 (ADAM metallopeptidase domain 17)
- LMAN1 (lectin, mannose binding 1)
- RPLP1 (ribosomal protein lateral stalk subunit P1)
- HMGA1 (high mobility group AT-hook 1)
- SCD (stearoyl-CoA desaturase)
- UBA6 (ubiquitin like modifier activating enzyme 6)
- LOC112694756 (uncharaterized LOC112694756)
- PPFIA1 (PPFI scaffold protein A1)
- DDX17 (DEAD-box helicase 17)
- ACBD3 (acyl-CoA binding domain containing 3)
- USP3 (ubiquitin specific peptidase 3)
- FAM162A (family with sequence similarity 162 member A)
- KLHDC10 (kelch domain containing 10)
- ZNF292 (zinc finger protein 292)
- UBC (ubiquitin C)
- WAC (WW domain containing adaptor with coiled-coil)
- CADM1 (cell adhesion molecule 1)
- ZC3H15 (zinc finger CCCH-type containing 15)
- KPNB1 (karyopherin subunit beta 1)
- S100A6 (S100 calcium binding protein A6)
- COPB2 (coat protein complex I subunit beta 2)
- ARL6IP1 (ARL6 interacting reticulophagy regulator 1)
- CCNL1 (cyclin L1)
- SKIC3 (SKI3 subunit of superkiller complex)
- GARS1 (glycyl-tRNA synthetase 1)
- BRWD3 (bromodomain and WD repeat domain containing 3)
- EIF2AK1 (eukaryotic translation initiation factor 2 alpha kinase 1)
- RNF145 (ring finger protein 145)
- USP53 (ubiquitin specific peptidase 53)
- SRP54 (signal recognition particle 54)
- FNDC3B (fibronectin type III domain containing 3B)
- RTN4 (reticulon 4)
- GMPS (guanosine monophosphate synthase)
- ITGB3 (integrin subunit beta 3)
- FOXO3 (forkhead box O3)
- HIBADH (3-hydroxyisobutyrate dehydrogenase)
- CLIP4 (CAP-Gly domain containing linker protein family member 4)
- TFG (trafficking from ER to golgi regulator)
- CSNK1G3 (casein kinase 1 gamma 3)
- NPEPPS (aminopeptidase puromycin sensitive)
- PTTG1IP (PTTG1 interacting protein)
- SEC62 (SEC62 preprotein translocation factor)
- DDIT4 (DNA damage inducible transcript 4)
- RLF (RLF zinc finger)
- GNS (glucosamine (N-acetyl)-6-sulfatase)
- RAD21 (RAD21 cohesin complex component)
- CALR (calreticulin)
- P4HA1 (prolyl 4-hydroxylase subunit alpha 1)
- ZMYM2 (zinc finger MYM-type containing 2)
- UGCG (UDP-glucose ceramide glucosyltransferase)
- ERLEC1 (endoplasmic reticulum lectin 1)
- CLINT1 (clathrin interactor 1)
- FHIT (fragile histidine triad diadenosine triphosphatase)
- HELZ (helicase with zinc finger)
- HIF1A (hypoxia inducible factor 1 subunit alpha)
- KIF5B (kinesin family member 5B)
- LGALS1 (galectin 1)
- PJA2 (praja ring finger ubiquitin ligase 2)
- TRIM33 (tripartite motif containing 33)
- PRRC1 (proline rich coiled-coil 1)
- NRN1 (neuritin 1)
- BTG1 (BTG anti-proliferation factor 1)
